Busulfan_SW 1088
Homo sapiens, Harmonizome dataset Tahoe Therapeutics Tahoe 100M Perturbation Atlas

Busulfan perturbation in SW 1088 cell line (Tahoe Therapeutics)

Set type: drug perturbation
Association: gene-drug perturbation associations by differential expression of gene following drug perturbation
Measurement: gene expression by RNA-seq

Increased expression (100):
IGFBP3, FTH1, CXCL8, GBE1, HSP90B1, EXT1, MYH9, CD44, ASPH, HSP90AA1, ZSWIM6, TRIO, PLOD2, NEDD4L, HIVEP2, MED13L, ZNF638, CRIM1, NAV1, RYBP, MEF2A, SOD2, ZNF292, FBXL7, SERPINE1,
ZNF395, DST, GAPDH, HNRNPU, PTK2, PABPC1, TOP2A, PTGS2, INSIG2, ENO1, NIPBL, IL6ST, UBA6, FNDC3B, NDRG1, RAD51B, HNRNPC, SBF2, YAP1, NFAT5, ECE1, CUX1, SMYD3, KYNU, ABTB2,
CALM2, QKI, GLIS3, FAM13A, FAM120A, TTC3, SYNJ2, CANX, ARHGAP35, CENPF, POTEF, ITGA2, SRGAP1, ATP2B1, VEGFA, NRXN3, CYLD, ZNF148, PRKCA, CLIC4, INTS6, PALM2AKAP2, BNIP3L, PRKDC, IMMP2L,
AP3S1, HSPD1, ARID4B, PKM, GPBP1, BRD2, ARB2A, FUS, BHLHE40, PRELID2, NCAPG2, YWHAQ, FMNL2, DPYSL2, SQSTM1, ASH1L, PACS1, CHD8, ANKRD37, IL7R, RUNX1, MORF4L1, SSBP2, ANKHD1, MKI67

Decreased expression (100):
- TMSB10 (thymosin beta 10)
- COL6A3 (collagen type VI alpha 3 chain)
- SPARC (secreted protein acidic and cysteine rich)
- HLA-B (major histocompatibility complex, class I, B)
- MT2A (metallothionein 2A)
- HSPA5 (heat shock protein family A (Hsp70) member 5)
- TGFBI (transforming growth factor beta induced)
- ZC3HAV1 (zinc finger CCCH-type containing, antiviral 1)
- IGFBP7 (insulin like growth factor binding protein 7)
- AKAP12 (A-kinase anchoring protein 12)
- VIM (vimentin)
- VCL (vinculin)
- LOXL2 (lysyl oxidase like 2)
- MT1X (metallothionein 1X)
- COL1A2 (collagen type I alpha 2 chain)
- STC1 (stanniocalcin 1)
- GARS1 (glycyl-tRNA synthetase 1)
- P4HA1 (prolyl 4-hydroxylase subunit alpha 1)
- TPT1 (tumor protein, translationally-controlled 1)
- COL6A2 (collagen type VI alpha 2 chain)
- ANKIB1 (ankyrin repeat and IBR domain containing 1)
- FSCN1 (fascin actin-bundling protein 1)
- PRSS23 (serine protease 23)
- COL7A1 (collagen type VII alpha 1 chain)
- HLA-C (major histocompatibility complex, class I, C)
- RRBP1 (ribosome binding protein 1)
- GOLGA4 (golgin A4)
- PTPRF (protein tyrosine phosphatase receptor type F)
- MON2 (MON2 regulator of endosome-to-Golgi trafficking)
- COL6A1 (collagen type VI alpha 1 chain)
- SRPK2 (SRSF protein kinase 2)
- SEMA3A (semaphorin 3A)
- PRRC2C (proline rich coiled-coil 2C)
- PLAUR (plasminogen activator, urokinase receptor)
- FN1 (fibronectin 1)
- P4HA2 (prolyl 4-hydroxylase subunit alpha 2)
- RPL35A (ribosomal protein L35a)
- NKD1 (NKD inhibitor of Wnt signaling pathway 1)
- RPS6KC1 (ribosomal protein S6 kinase C1)
- CLTC (clathrin heavy chain)
- CAPZA1 (capping actin protein of muscle Z-line subunit alpha 1)
- RPL34 (ribosomal protein L34)
- GPCPD1 (glycerophosphocholine phosphodiesterase 1)
- TXNIP (thioredoxin interacting protein)
- H3-3B (H3.3 histone B)
- TMEM165 (transmembrane protein 165)
- SDC4 (syndecan 4)
- MAPK8 (mitogen-activated protein kinase 8)
- TNNC1 (troponin C1, slow skeletal and cardiac type)
- CADM1 (cell adhesion molecule 1)
- TM4SF1 (transmembrane 4 L six family member 1)
- SEC31A (SEC31 homolog A, COPII component)
- NKTR (natural killer cell triggering receptor)
- ABCA1 (ATP binding cassette subfamily A member 1)
- CDK13 (cyclin dependent kinase 13)
- ACTN4 (actinin alpha 4)
- C1D (C1D nuclear receptor corepressor)
- OGA (O-GlcNAcase)
- LUC7L (LUC7 like)
- FKBP10 (FKBP prolyl isomerase 10)
- ZCCHC7 (zinc finger CCHC-type containing 7)
- ZMYND8 (zinc finger MYND-type containing 8)
- AP3B1 (adaptor related protein complex 3 subunit beta 1)
- ANKRD28 (ankyrin repeat domain 28)
- TMED9 (transmembrane p24 trafficking protein 9)
- APPBP2 (amyloid beta precursor protein binding protein 2)
- SCFD2 (sec1 family domain containing 2)
- ITPR2 (inositol 1,4,5-trisphosphate receptor type 2)
- MBD5 (methyl-CpG binding domain protein 5)
- ELF2 (E74 like ETS transcription factor 2)
- DDB1 (damage specific DNA binding protein 1)
- CLINT1 (clathrin interactor 1)
- RPS19 (ribosomal protein S19)
- SAR1A (secretion associated Ras related GTPase 1A)
- PMM2 (phosphomannomutase 2)
- DHRSX (dehydrogenase/reductase X-linked)
- SRSF11 (serine and arginine rich splicing factor 11)
- UBE2H (ubiquitin conjugating enzyme E2 H)
- SERF2 (small EDRK-rich factor 2)
- BDP1 (BDP1 general transcription factor IIIB subunit)
- TPM4 (tropomyosin 4)
- CFDP1 (chromatin remodeling protein CFDP1)
- WWTR1 (WW domain containing transcription regulator 1)
- AHCTF1 (AT-hook containing transcription factor 1)
- GNB2 (G protein subunit beta 2)
- KLF7 (KLF transcription factor 7)
- KAZN (kazrin, periplakin interacting protein)
- CAVIN1 (caveolae associated protein 1)
- HEATR5B (HEAT repeat containing 5B)
- RPS21 (ribosomal protein S21)
- WIPF2 (WAS/WASL interacting protein family member 2)
- AOPEP (aminopeptidase O (putative))
- CTSB (cathepsin B)
- AHNAK (AHNAK nucleoprotein)
- WSB1 (WD repeat and SOCS box containing 1)
- MAP4 (microtubule associated protein 4)
- CIRSR (corepressor of RBPJ and splicing regulator)
- SNX6 (sorting nexin 6)
- HIVEP3 (HIVEP zinc finger 3)
- SMC5 (structural maintenance of chromosomes 5)
